Valproic-Acid
Homo sapiens, Enrichr library LINCS L1000 Chem Pert Consensus Sigs

Set type: genes differentially expressed after treatment with a drug or compound
Resource: https://maayanlab.cloud/sigcom-lincs/#/Download

Up-regulated or higher (247):
DBF4, SLC25A14, BCHE, MARCKS, ST3GAL5, ARL6IP5, HSPA14, PRIM1, SLC26A2, NOTCH2, GINS2, AGTPBP1, RNF167, CXADR, IFIT1, CCNE2, HDAC2, SLC1A1, SPARC, MAF, MXI1, ZBTB18, PCP4, GPSM2, PKIG,
CYFIP2, CXCL1, KLHL23, SSBP2, RPS4Y1, PSME1, SORD, METRN, WLS, PSMB9, GALNT3, NDRG3, CSRP2, OLFM1, ROBO1, ABHD2, BACE2, IL1RAP, PLAT, CDKN3, CKB, PRKD3, NPAT, ABAT, TBC1D16,
ARHGAP29, KCTD3, PID1, SORBS1, ASAP2, SUCLG2, TSPYL4, S100B, MAN1C1, AGAP1, ARG1, RBL2, F3, LYST, OLFM4, SSX2IP, MNAT1, SERPINB6, DACH1, PDGFC, RTN3, THYN1, ANKRD28, VNN2, MMD,
GNAL, HSDL2, MYBL1, PFN2, NUDT1, MAGEA3, CCNA2, PDE8B, ECI2, GGCT, FJX1, PBX1, RFC3, NAV2, LRIG1, YES1, MFAP3L, CRISP3, SRPK1, ARL3, SMAD1, NUDT4, METTL5, PBK, HAT1,
TUBB2B, COA1, DHRS11, ATP5MC1, FABP5, SMARCA1, TYRP1, TOX3, BARD1, COCH, BCL11B, SPA17, PRSS3, BLM, DLGAP5, GOLGA7, SMS, ALDOB, PPP1CC, MYCBP, FBXO3, CNN3, WWOX, MLF1, NUP107,
B4GAT1, NR2F1, TRAPPC4, PTPRN2, ARHGEF40, GNA11, GPD1L, TUBB4B, SKP2, G0S2, GLRX5, CDK1, EFHD2, CDA, GLRX, LAPTM4B, CDH1, PSRC1, FAM162A, G3BP1, MGST3, HSD17B10, NME7, ARL6IP1, TCFL5,
SLC26A3, IQGAP2, FABP1, DEK, DNAAF2, LDLRAD4, MPPED2, ST6GAL1, TMEM14A, SNX11, MYH10, FNBP1L, NSL1, CCDC85B, CXCL14, ANKS1A, SLC6A1, CXCR2, ENPP4, ANP32A, ZCCHC24, PMEL, VRK1, GINS1, HAL,
RXRA, UBL3, XPNPEP1, NPRL2, TNC, FCGR3B, GALE, KAZN, CHCHD7, LYPD1, BTN3A1, NR2F6, LCP2, FYN, CCNF, PRDX2, IGF2BP3, RRP1B, SORL1, FAM168A, ADD3, NACC2, ASB13, GPM6A, MCM3,
ERLIN1, SAMD4A, GIMAP4, RUVBL2, TOP2A, ANP32E, CCND2, LBR, LTA4H, FZD7, UBE2L6, SHQ1, SLC37A4, NUP93, PTTG1, RPA3, HEBP1, SOX11, PTP4A2, B4GALT5, TACC3, GNG11, DHRS1, CMC2, PDK3,
FAM107A, CAPZB, TBC1D31, PSMG1, UBR7, MGAM, CDC20, PHLPP1, PRKCA, CHD7, PCYOX1L, CDCA4, TLR4, RAP2A, GCA, AMD1, YTHDF1, NELL2, TUBA4A, PPAT, PTPRD, SAP30

Down-regulated or lower (242):
LYZ, PTHLH, IER5, MB, GGT1, NFKBIA, FOS, TRIM16, POPDC3, CCL2, DKK1, LAMP5, MFAP5, KMO, PMM2, FASN, KLF4, THBS1, TMED3, FKBP4, SH2B2, ZFP36, DNAJB2, GREM2, GABRP,
COMT, LDLR, TFPI, HOXC6, HSPB8, FABP4, TXNRD1, EEF1A2, GULP1, GREB1, TSC22D3, BTG1, AMOTL2, BAG3, UFC1, SIK1, RSL24D1, ATF4, HDAC6, NNMT, GABPB1, FOSL1, FHL2, KLF6, HSPB7,
CXCL2, HSPA13, PPP1R15A, SFTPC, SLC38A1, CSTB, IL1R1, FOLR1, CA2, ASNS, DDIT3, PAPSS2, DSG3, NEFM, CD55, NEDD9, AGR2, CKM, ATP2A3, ADAMTS1, MLPH, HSPA9, SLC17A3, SQSTM1, SLC7A1,
P2RX4, HSPA6, KRT17, CERS2, HBB, TTC39A, SLC1A5, RGCC, HYOU1, HEXA, AKR1C3, FOXD1, DNAJA3, CANX, DNAJB9, DNAJB4, TRIM22, FRY, TRIB3, ISG20, VCP, HERPUD1, HAPLN1, CRYAB, CPEB1,
PSAP, FOXL2, VTCN1, SLC3A2, ATF3, ERP29, SFTPA2, EDEM1, MYC, PLA2G4C, SPON2, TRAPPC6A, DRAM1, MPDU1, PMAIP1, FCER1A, SERINC1, CD37, SLC7A5, GPX2, LRRC41, TIMP1, COXFA4L2, THBD, COX7A1,
CTSD, MTHFD2, DLK1, LOX, FMOD, OBSL1, HS3ST2, SPHK1, TSC22D1, CADM1, BAG1, LTBR, JCHAIN, TNFRSF12A, FOSL2, SLC47A1, NEU1, IRF8, FXYD2, ATP6AP1, KYNU, SLC38A2, AKR1C1, HMGCS1, SQLE,
DPP4, LHFPL2, GSTT1, RNH1, TTN, KLK10, HSPA5, TNFRSF17, PI4KA, NRCAM, P4HB, FOSB, ALCAM, AKR1C2, MAPK1IP1L, DNAJB6, DDIT4, LY6E, GAL, FST, MYDGF, SLN, GPNMB, CFB, PCK2,
SEC31A, SMC1A, DAPK1, HMOX1, SERPINH1, KDM6A, GDF15, AMIGO2, MYL2, DUSP5, MMP13, IL6, NPIPB3, PDLIM5, STC2, CD163, MYOF, SULT1C2, PILRB, SFRP4, CLEC2B, DNAJB1, XBP1, HLA-DQA1, PLXND1,
EDN1, NUPR1, ENPP2, SLC1A3, MDFIC, ABCC1, NPC1, SEL1L3, MMP7, NID1, CHAC1, INSIG1, RAB32, SPAG7, SHMT2, NR4A1, F13A1, FUT1, SERPINB2, CYP11A1, PUF60, SCD, STAR, WDR13, MCL1,
PDE4DIP, TNNC1, GAB2, GLA, MYBPC1, CIZ1, DOK5, SLC7A11, HSPH1, KCNN4, KEAP1, EGR1, FTH1, APOD, PON3, BAX, NOL3
